# Comparative Cas9 Activators Species GSE80611 4

Organism: Homo sapiens
Source: Enrichr library RNAseq Automatic GEO Signatures Human
Set type: genes differentially expressed between conditions of a GEO RNA-seq study

Up-regulated or higher (250):
CMC2 CYSTM1 RPL11 H4C14 S100A10 TST ID3 ATP6V0B HMGN2 NDUFS3 SF3B6 RP11-80H18.3 LSM7 PTMS PPT2-EGFL8 CERS1 PLEKHO1 NUTF2 LAMTOR5 ELP5 PAFAH1B3 RASSF1 UQCR11 DYRK4 DOC2A
EIF3K ARFGAP2 PPIB TACO1 CST3 SLC25A32 RANBP1 BSG GET4 MRPS17 PDIA6 INO80C DNAJC25-GNG10 DCXR KRT18 TIMMDC1 DDX39A COMMD4 GAL CAMTA1 GEMIN8 EIF3FP3 MRPL23 H2AC18 PTRH2
MRPS12 CYB5B RPS2P5 POLR2J3 NGDN AL136097.1 C12orf57 TIMM50 TMEM54 TXNL4A NEURL1 C17orf58 RRP9 HBG2 AC012314.2 PLCG2 HIGD2A CUTA PSMG3 CBR1 SLIRP TRMT10C ABHD6 REXO4 RNH1
PSMD8 COPE SRSF9 RP11-577H5.5 PPCDC TMEM138 YOD1 FBXL15 EBP PSMB3 WDR77 PEMT CIAO2B PYGL RPL18 ATP5F1D H2AX CA2 YRDC RP3-461F17.3 NDUFAB1 ENO1 AVPI1 TVP23C-CDRT4 WASH7P
HSPH1 PSMB4 JPT1 TECRP1 LSM10 BANF1 NUP62CL ISY1-RAB43 DUT PEDS1-UBE2V1 HERC3 DUSP14 RPL19 KCNQ2 PNO1 UTP11 CSNK2B BAG2 NDUFS8 CLP1 GET1 HSPA1B PTMA RPL10 ECHS1
LA16C-60H5.7 S100A11 METTL26 LRATD2 SSU72 YWHAE STOML2 BATF3 FAM76A RP13-582O9.6 COPS9 NDUFB11 PFDN1 RPS19BP1 AL513412.1 NUDC TUBA1C UXT R3HCC1 FABP5P7 PDCD2L BCS1L PPP4C MECR FMC1-LUC7L2
SIX1 GPX1 MIS18A BIRC5 HSPE1-MOB4 ACTB AC012314.1 EMC6 PPP1R14B TMA7 MAGEA2B TPM3 SLC25A39 AP000275.65 AC012314.3 AEN CHCHD2 PMF1 RPF2 RPIA SIK1 NME2 RP11-466H18.1 GOLGA6L4 AC012314.5
SAR1A UQCRFS1P1 EIF5A NDUFB2 UQCR10 DAD1 AC012314.6 BUD23 LOC102724594 TIMP1 PSMC5 RP11-313P13.4 DHFRP1 AP2S1 UROD UBB IMP3 DHRS7B GNL2 CHCHD10 ABT1 SCNM1 POC1B-GALNT4 OAZ1 DCTPP1
ALYREF KCNG1 UBE2SP2 RP13-1032I1.10 SERTAD3 HMBS MRPL21 AC255361.1 MYL6 AFMID RP4-539M6.19 POMZP3 DGUOK CD81 RPS10-NUDT3 TMEM98 AC090094.1 SRM RHNO1 RPS8 FTL UHMK1 MRPL55 LSM4 CLTB
EIF6 CCDC124 H3P6 RNF122 RP11-468E2.1 PHPT1 C11orf58 UBE2C FXYD5 RUMY3 NDUFAF8 AC012314.4 GTF2H2C_2 AC004057.1 TLCD5 RAP2B RP11-500M8.7 ASB6 C8orf88 SENP3-EIF4A1 UFD1 NME1 FAM216A MAD2L2 UCHL5

Down-regulated or lower (250):
ABC7-42404400C24.1, ABCB7, ABHD14A-ACY1, ABL1, AC145212.1, ADGRB2, ADGRL1, AGRN, AL589743.1, ALDH1L2, ANK3, ANKHD1, ANKRD11, ANKRD17, ARID5A, ARRDC1, ASIC1, ATP6V1G2-DDX39B, ATXN2L, BAHCC1, BAP1, BBOF1, BCKDHA, BRWD3, BZW1P2,
C1orf115, C22orf46P, CABIN1, CACNA1H, CALCOCO1, CBL, CDH23, CDH24, CDRT4, CELSR3, CENPF, CFAP20DC, CHAF1A, CHD2, CHD3, CLSPN, CLSTN3, CNOT1, COL4A2, CSE1L, CUL3, CUL9, CXCR5, DAB2IP, DASS-161H22.6,
DCAF11, DDIT4, DDR1, DDX1, DHX38, DHX40, DNAJC1, DOCK11, DYNC1I2, EBF4, EIF3J, EIF5B, EXOC2, EXTL3, FADS2, FAM157A, FAM184A, FAM229A, FBXL19, FGF23, FLNA, FLNC, FN1, FOXC1, FURIN,
FXR1, GAB2, GALK1, GALNT4, GNL1, H1-0, H2AC19, HDAC2, HERPUD1, HGS, HIC2, HNRNPA2B1, HNRNPA3, HNRNPD, HNRNPK, HNRNPUL2, HSD17B4, IFT172, IGFBP5, INPPL1, IPO13, JUN, JUP, KAT7, KCNJ11,
KDM4A, KDM5C, KIF5B, KLF9, KMT2B, KRTAP19-1, LAMA5, LAMB2, LRCH3, LTBP4, MAPK8IP1, MATCAP1, MBTD1, MCMDC2, MCU, ME2, MED12, MELK, MEX3A, MNT, MSH6, MT-CO1, MYO7A, NATD1, NBEAL1,
NCOR2, NDUFV1, NEURL4, NFATC4, NICN1, NOSTRIN, OXA1L, PAQR4, PAQR8, PBX1, PBX3, PCK2, PCNT, PLCD3, PLCXD1, PLEC, PLEKHH3, PNMA6A, POLE, PPP1R12A, PSKH1, PTPN14, PTPN9, PTPRA, PTPRU,
PYURF, R3HDM2, RAB3GAP1, RAB43, RAC1P2, RAI1, RBFOX2, RCN1P2, RERE, RGMB, RGP1, RHPN1, ROCK1, RP11-146B14.1, RP11-45M22.4, RP11-561C5.4, RP3-403A15.5, RPL17-C18orf32, RPS26, RPS2P46, RUMY4, SBK1, SEC14L1, SEC63, SEPTIN9,
SFI1, SHANK3, SIX5, SLC12A6, SLC22A17, SLC35E2B, SLC44A2, SLC7A11, SLCO3A1, SLIT2, SMARCC2, SMIM10L2A, SMIM11, SOS2, SPECC1L, SPSB4, SRGAP2, SRGAP2D, STC2, STK40, STRN4, SUN2, SUPT16H, TAF15, TAF8,
TCTN1, TESK2, TGFB1, THOC2, TIMELESS, TLN1, TM9SF1, TMEM121B, TNKS, TNRC18, TONSL, TRIM56, TRPT1, TSHZ2, TTC31, TTYH3, UACA, UBE2E1, UBE2G1, UBE2V1, UBXN7, UNC13B, UNC5B, USP19, USP27X,
USP32, USP34, USP48, USP7, VCAN, WAPL, WBP1, WDR26, XPC, ZBED3, ZC3H10, ZC3H13, ZC3H7B, ZKSCAN8, ZNF121, ZNF266, ZNF385B, ZNF503, ZNF629, ZNF768, ZNF791, ZNF8, ZRANB1, ZSWIM8, ZSWIM9

Study: GSE80611
